Screen: Cell-essential genes and growth restrictive genes in NCI-H23
Species: Homo sapiens
Database: BioGRID ORCS
Description: KO of genes with a positive T-score results in increased proliferation, suggesting the gene normally acts in a growth restrictive manner. KO of genes with a negative score  results in decreased proliferation, suggesting the gene normally acts in a cell-essential manner
Cells: NCI-H23 (Lung Adenocarcinoma Cell Line)
Setup: Timecourse, 21 Days
Phenotype: cell proliferation
Library: Bassik Human CRISPR Knockout Library (CRISPRn, knockout, Cas9)
Format: Pool, positive and negative selection
Genes scored: 19970
Analysis: Phenotype scores based on log2 fold enrichments
Hit criterion: Score.1 (T-score) > 3.0 OR Score.1 (T-score) < -2.5
Study: Han K (2020), PMID 32238925

Hits (2811):
NDUFB10, PRDX1, WDR83, DHFR, HSD17B10, MRPS27, GPI, AC011997.1, ATP2C1, PHF5A, SLC25A1, DPH3, EIF3I, METAP1, PRKDC, OR4F17, TKT, DNM1L, PPA2, TARDBP, CTPS1, DMAC2, SP1, MRPL18, RPP21,
TYMS, MNT, DOHH, ENO1, PFN1, PCBP2, ACTG1, NDUFA1, PPP4C, DMAC1, RNASEH2C, ACTR2, GTPBP6, POLR2L, TEN1, CCNQ, IER2, HEMK2, BSG, UROS, NDUFAF3, MRPS34, NSUN4, CS, CUL5,
CLPP, PTPMT1, GTPBP3, WDR18, TCFL5, KIF23, RNASEK-C17orf49, FDX1, NR2C2AP, SETDB1, SCAF4, PITRM1, KLF16, TMEM41A, SNU13, PKM, RNASEH2A, RPL17, AL031663.1, NDUFB9, CPSF3, SCO1, SLC7A1, CCS, QRSL1,
RPL32, SNRPE, CSNK2A1, MTRFR, CHD8, CGB3, PHIP, NUMA1, RPE, MRPL2, SEPSECS, LINC00999, BIRC6, SDHC, MBD3, DPAGT1, NME6, SARS2, MAU2, HDAC8, WDR73, MRPL43, DNAJC9, CTU2, OTUD5,
RPP30, ADSL, ACTR1A, MRPL39, LAMTOR2, SEPHS1, HASPIN, NUCLEOLIN, MAEA, TXNRD1, CSE1L, SDHA, HGS, TPI1, CARM1, FZR1, CDK10, BRD8, CTC-260F20.3, MRPL10, DPH2, RPS27, POLG2, MRPL37, RP11-51F16.8,
RP11-108K14.8, TAMM41, ASPM, IMPDH2, ESCO2, HSF1, EED, G3BP1, YBEY, TWNK, TAF4, COX11, RPS27A, COX15, MYC, CNOT9, SOD1, RPUSD3, TUBB4B, COX10, NQO1, ZWILCH, USO1, PYGO2, MRPL57,
DNM2, PRPF19, FOXRED1, PNPT1, PTGES3L, COX6C, MRTO4, RCC1L, SLC7A5, MRPL4, ATPAF2, ELOB, TBL3, GTF2H4, CTU1, CDC123, AL118506.1, RAD9A, MDH2, BRAP, ALG12, NDUFS7, PFAS, RPL13, TRAF2,
UNC45A, MTFMT, GMPPB, GET3, MTO1, WRAP53, DCLRE1B, PDHA1, EIF2B4, TRMT61A, TBCB, SREBF1, USP7, GMPS, MRPL46, WDR33, NDUFS5, ZSWIM7, BTAF1, IGHV7-81, MED16, NOA1, RP1-309K20.6, PELO, AC027307.3,
TFDP1, TRAIP, STEEP1, PFDN5, CACNB3, NOLC1, REXO1L10P, FEN1, MTOR, PARG, BCLAF1, PPP1R8, SUPV3L1, THOC5, SRSF6, ELP6, GPX2, SSBP1, UBE2D3, SEPHS2, NUBPL, DLST, TOMM70, FBL, CABP2,
MRPL53, USF2, ELP3, LIPT1, HSPE1, CCT3, PGM3, MOCS3, TPPP3, EIF2AK4, H2AX, CENPK, DNAJC5, AGAP2-AS1, THAP12, RP11-127H5.1, LSM3, MCM7, PDHB, ALG2, MRPS6, NOC4L, NSMCE2, SRSF10, IPO9,
EBI3, HYPK, FAAP100, MLST8, AC002451.1, SPIDR, DAZAP1, DDX49, TCOF1, TMEM147, DPH1, SCD, PAICS, CLPX, PGD, RPL18A, CCP110, NDUFB4, TFAP2C, CCT5, CYB5B, NDUFS1, H3C2, MRPL45, HIKESHI,
CPOX, TOMM20, TUFM, HMBS, RBM12, MFAP1, LIAS, CPSF4, ATMIN, WDR24, SUMO2, ELP1, PRPF3, RTEL1, DNAJC11, MARS2, SF3A2, COQ4, MRPL36, P2RY6, ZPR1, OXSM, PPP6C, GET1, PPAN,
AASDHPPT, HARS2, MRPL47, REXO2, AURKAIP1, IPO13, DIS3, MIF4GD, DPY30, XRCC1, PCBP1, PRPS2, PWP2, MPV17L2, COASY, TMEM203, SMU1, NSMCE3, DDX5, CCAR1, RPN1, URB1, WDR3, PUF60, GPIHBP1,
FAAP24, PGK1, POLR2A, CWC25, METTL16, MIPEP, P2RX5, YJU2B, ROMO1, FECH, H2BC17, H4C12, VPS25, PTBP1, PDXK, MRPS18C, C9orf78, KANSL2, DENR, MCAT, FASTKD5, MRPL28, AC009060.1, PSME3, CDIPT,
UQCR10, HSD17B12, SAMD4B, RECQL4, RABL2B, UQCC1, PTK6, ATP5PD, TRNT1, MRPL49, COX6B1, FANCE, PSMC4, P2RX2, XPO5, BIRC7, LILRB1-AS1, RPS18, SARS1, H2BC4, SERINC4, SLC35A2, NCAPD2, NUP153, MRPS16,
CDC34, PIN1, INTS6, TRNAU1AP, NDUFV1, GINS4, FRG2B, TSEN54, POLE, SNRPB, TTC1, ZNF217, MED25, GPX4, LETM1, HSPA13, UQCR11, UBIAD1, CTNNBL1, FTO, RPS4X, UBE2M, KDM2A, TIMMDC1, RC3H1,
RCL1, PCMTD2, MRPL44, UBOX5, ZBTB7A, NCLN, MBOAT7, COA5, ATP5PO, ZEB1, SUPT16H, KPNB1, CRLS1, RNASEH1, ACLY, COX7B, LARS1, OPA3, MECR, RNF20, RNF26, CTC1, RAC1, WDR75, RPRD2,
TRAPPC13, SKP1, SBDS, MYG1, GID8, NDC1, NDUFAF5, ZNHIT2, G6PD, SLC25A26, UBTF, URM1, RFX7, TOE1, PEX10, MPDU1, AAMP, CREB1, FANCA, KM-PA-2, FANCG, RPS26, SDHB, XRN1, DPF2,
TFAM, RUVBL1, INTS11, SNRPD1, ZC3H3, MRPS18B, MTERF4, SLC1A5, CCDC6, MRPL13, GTPBP8, MRPL22, PSMG1, MED20, TRA2A, NDUFS2, RPL10A, ACAD9, TUBD1, UAP1, TOP2A, UBE2G2, NOB1, DHX37, RAD51D,
LARP1, MBTD1, PPP1R1A, RPL6, MADCAM1, ARAP1, COX7C, JMJD6, NCOR1, TFB2M, CDK2, SDHD, GADD45GIP1, JUNB, NUBP1, SMG7, ACIN1, SZRD1, ZBTB9, COMMD3-BMI1, COPA, GAPDH, NDUFB6, APC2, PGLS,
DBNDD1, 643162, RP11-318A15.7, RPL30, RPS15, H4C2, YJU2, TADA2B, TIMM23, STN1, CYC1, XRCC6, NFRKB, LCMT1, ARFGAP1, MRPL17, RRAGC, GRSF1, HNRNPF, NDUFC1, NUDT5, KDM8, TARS2, TMEM79, CDAN1,
ALOX12B, PHB1, RPS3A, ZNHIT3, TUBA1B, OGFR, COX18, ATP5MF-PTCD1, NDUFC2, PSMD13, SNRPB2, ELL, CLEC18C, CCND1, CHD1, MEF2D, RPL35A, WAC, GPN2, FANCL, TTC14, LRRC37A2, RP11-894J14.5, LTO1, HUWE1,
MRPL15, UBA5, TMEM258, PSMD12, H3C1, CELF1, FAM174C, DDX10, PPAT, DDX18, PRPF31, METTL1, STK11, ARPC2, MRPS2, TTC19, LSM12, PGAM5, MICOS10, MROH6, MARK3, CMTR1, SLC38A2, SFXN4, DLD,
MTR, TMPO, SETD1A, DHX33, VPS16, CAD, PSMC1, RPS5, RPS12, YEATS4, H3C7, ATP5MG, SRRT, CTD-2410N18.5, FH, BRD2, ZBTB39, RNF126, HELZ2, ANKRD40, PEAR1, SGO1, CTB-50L17.14, PXMP2, CCT7,
TRMT10C, REXO1, DDA1, ANKRD20A4P, RAD51B, ARIH2, RP11-512M8.5, CH17-132F21.1, ATP5ME, HMGA1, MCM3, NDUFA8, RPL28, RER1, UTP18, DSCC1, SYVN1, RP11-613M10.8, SRCAP, SSH3, EEF2, ELP5, DCPS, UNC93B1, ZNF276,
AQP5, COX4I1, FLII, KRTAP4-6, EARS2, CENPX, PTPA, AP2M1, RPS28, TPT1, NOC2L, YIPF2, RP13-672B3.2, DHPS, MYT1, RAB1A, MRPL55, NPM1, PGGT1B, HDAC3, NUDT21, UBE2C, AL354718.1, GTF2B, SHMT1,
EMC1, STMN3, MRPL52, DCUN1D3, CENATAC, PNKP, MRPS11, LMNB1, MRM1, GATA5, CTD-2545M3.6, PIGL, PTCD3, RAMAC, RPL7L1, CNOT4, SMYD5, CLUH, TDP2, ISG20L2, ZNG1F, AC068987.1, MARS1, ZNF207, DUS1L,
ARMC7, CDIN1, RPL27, TSG101, PLIN5, NACA, RPS19, PEA15, LIN37, C6orf62, MBD3L4, IRS1, PCGF2, FRG2, BPTF, GSTP1, IMPDH1, ITGB7, SAFB, TRA2B, MIDN, PAXIP1, RBFA, SPNS1, PIGS,
AHCY, SNRPD2, PRPF4, PKD1L2, GPHRB, ELAC2, MRPS25, INTS15, RBM42, SF3B5, LYPD2, SAMD10, DHX8, TRIM28, PIH1D1, NHEJ1, KTI12, DTYMK, GABPB1, PMP22, POLRMT, SRM, DDX21, RP11-520P18.5, PCYT2,
RNF7, NDUFAF1, NAA20, NIP7, TRIAP1, CDK5RAP2, NHLRC2, AL138847.1, KPNA2, LDB1, ZNF274, UFC1, MRPS15, CAP1, AKIRIN1, IRF1, LAGE3, EXOSC2, COMMD4, TBC1D26, ATP6V0C, NDUFB2, TERF2, PARS2, MRGPRD,
ATP5F1B, DDX23, PSMD6, RPIA, LIF, XRN2, METTL23, ELOC, RP11-603J24.9, NCBP1, RPL19, MORC2, ALG1, PAGR1, TSSK6, GTF3C1, PPP2R2A, POLDIP2, TBX10, AC131097.4, HMGN2, OR4F16, PSMG3, CTD-2545G14.7, CSTF2,
DYNC1H1, EWSR1, RGS19, EXOC5, DCTN3, CPSF1, HSPA14, ZC3H18, RPSA2, GZMM, PCNA, POLR2E, H2AC17, TANGO6, SKIC8, RAD51L3-RFFL, RP11-618P17.4, ARHGAP45, XPO6, SETD2, CXXC1, VSTM2L, TUBB, CDK4, RPS10,
EMC2, TRUB2, FAM106A, TXNDC17, RP11-126K1.2, CTD-2278I10.6, RP11-487E13.1, CDK9, COX5B, PPFIA1, MRPL3, ECSIT, GNB1L, SPRTN, SDHAF1, ATP6V1B2, FDXR, TSC2, BAG6, NPFF, TIMELESS, ZNF622, RNF222, LLPH, DGAT2,
ILF3, SP2, APBA3, CLASP2, FAU, CUL3, KLF1, PAAF1, IQGAP3, UQCRC1, NOP58, C8orf17, RP11-160N1.10, SELENOI, DCAF1, STT3A, NDUFB5, ATP5MF, ANKRD52, FURIN, RPS11, SRSF5, ATP6V0D1, POP1, MPRIP,
CHFR, THOC6, TCP1, EIF3M, SLC27A3, GATAD1, TEDC1, RHOA, TFAP2A, XPC, TRBV6-6, CCDC22, PYCR3, RBM48, TSLIG3B, UTP4, FOSL2, PDCD2, SKP2, PIP5K1A, CHMP2A, CSDC2, PRPF38B, RNF121, VMP1,
SMARCA4, TLN1, NGDN, MED15, CDKAL1, TRMU, ZNF687, SLC25A19, MRPL41, MRPL11, PDCD2L, MISP, BIRC5, YAP1, YPEL5, CHTF8, AGAP2, NUDT8, POLR2J3, TSC1, NELFA, SLC27A5, MED18, SCRN2, AC114546.1,
MPI, CNOT8, SENP8, SACK1H, GRB2, GSPT1, EPN3, MRPL38, CCNA2, SLC25A10, DUSP3, NDUFS6, TNNC2, RUVBL2, ZBTB2, VMA12, NPIPA5, AP1G1, IDH3A, NDUFB7, PFDN1, KAT6A, SCO2, DDX55, RP11-1167A19.2,
MVD, ARID1A, MRPS21, DDX28, ATP8B3, DDX6, GFER, HLA-DOA, DGKD, TMED10, ATF7, COQ2, GATAD2A, TMCO6, NARS2, PLPP2, CENPS, PMPCB, PRMT5, SPATA2L, LINC02593, RABGGTB, SHBG, PDCD11, TINF2,
FANCI, ELP2, RPUSD4, TOP1MT, CRIP3, EIF1AX, NEDD8, XRCC3, LONP1, TRMT6, IMP3, C8orf33, MARCHF9, ZNF384, USP17L23, NDUFAF8, TNS2, TSPAN31, TFRC, UBR4, NOL10, SRRD, OSGEP, STARD7, DHDDS,
GTPBP10, SCAMP4, HNRNPH1, PLA2G1B, POLD2, SLC3A2, TUBB3, AHCYL1, MTREX, RNF181, OR11H12, SRF, NSMCE4A, AARS1, BGLAP, DKC1, DR1, GLI4, SYMPK, CARS2, MXD3, INTS14, NHLH1, TPX2, POLA2,
CDC73, HES3, YWHAE, B4GALT3, CPSF6, SIN3A, TRIR, IZUMO4, SWSAP1, MEX3D, DNAAF5, GCSH, TONSL, PA2G4, PSMA6, SDF2, UBE2H, DDX52, FEM1A, AL590708.2, CLTA, SRP54, DDHD2, IBA57, ZNF584,
FOXD4L5, HSP90AB1, NDUFS8, MED1, VDAC2, SERF1A, UBAP2L, KAT7, RSL1D1, SUPT20H, RIOK2, POLR1E, CATSPERQ, ERCC3, TAF11, SAE1, FARS2, FAM135B, BTBD2, AQP11, AL162389.1, EP300, RPS3, XPO1, RAB34,
PPP1R9B, PRKAG1, SP3, SLC16A3, SF3B2, ADNP, EMC7, MCMBP, NAA38, RP4-583P15.14, DRG2, EEF1D, RAD23A, AIP, MOG, NUP88, PITPNM1, WDR1, TFB1M, TRAPPC2L, AGK, METTL3, DIPK1B, LINC02693, HGH1,
AC116407.2, CEP97, RP11-343C2.9, AC004824.2, CLNS1A, DHX9, GAK, NTRK1, PMM2, HAX1, PDS5A, ATP5F1A, GTF2H2, ABCD4, PSMF1, OSBPL2, VIRMA, NDUFAF7, RALGAPB, RBBP8NL, PGBD2, TSPAN33, KDSR, BCAP31, RTCB,
TUBGCP6, ENO3, PCNT, RPL7, RPL37, MED24, SMC5, IGHV1-2, RAB6C, AQP10, PCMTD1, ISL1, SRP72, MZF1, TNK1, PDCD5, FASTKD2, MASTL, POLG, GFUS, EI24, MAD2L2, TAF6L, CDC37, CDV3,
CMTR2, FAM171A2, CSNK2B, KIF5A, PIK3C3, DPM1, ATXN2L, GTPBP4, FIS1, CENPH, NUF2, SLC7A6OS, COQ5, SPDYE3, MRM3, BLM, DLAT, CELA1, TAF1, MDC1, AZIN1, ATP5F1D, INCENP, POLH, PKMYT1,
ARHGEF17, WDR5, SND1, DBR1, PCID2, ING5, ARPC4-TTLL3, AC090616.2, HSPA2, RPL4, H2BC6, STAG1, STRAP, MAF1, PARD6B, RHPN1, AL158091.1, CTD-2140B24.4, GLS, MCM2, TXNDC9, CHORDC1, TJP3, MRPS28, ATAD2,
TMEM220, MRNIP, DNASE1L2, COX5A, NGRN, SPMIP9, DUX4L5, CSK, PSMB3, NELFE, PPP2R3C, TRAPPC11, DCLRE1C, MAPKAP1, APCS, MDH1, PDPK1, PPP2R5E, ARPC1A, FAM89B, UIMC1, XPNPEP3, CBARP, DHCR7, MC1R,
NAA10, SNAPC5, ZBTB20, CENPO, NAA25, OR8I2, LRWD1, ACHE, ITGAV, TPD52L2, SLC66A2, H2AC12, DPH6, AC138655.1, MGAT1, PSMA5, PES1, PTPN23, DNAAF10, MRGPRF, C19orf25, CCNT1, P2RY11, VPS52, ASH2L,
EXOC7, COA4, NGLY1, MED19, RP11-45M22.4, AC016586.1, ARRB1, ATF4, RPL18, NPRL3, RND2, RPL23, EXOSC3, UFSP2, CEACAM19, SMYD4, HIGD2A, MCM9, DVL1, RAB8A, NOSIP, ACTR5, ADAMTSL5, TBC1D3C, AC004076.7,
GATA3, HNRNPAB, NDUFAB1, PIGH, RAB6A, PPIG, VPS45, MRPS26, PHF23, CIMIP2B, SSRP1, UCP3, YY1, ZNF146, SUCLG1, ZFR, HCFC1R1, USE1, TMEM134, CPA5, ERH, GJB3, AIFM1, ARPC1B, KDM4B,
PIP5K1C, SF3B1, ZMYND8, NUP62, MRPS7, NAT10, PHF12, NOL6, ZFP41, GCN1, MARK2, GML, TUBB2A, UBB, GLMN, AIRIM, DMAP1, KREMEN2, GEMIN6, DDX59, AL365202.1, MNAT1, MRPL16, ABHD11, ACTR8,
ENPP7, PGA3, ABCB7, ATP6V1C1, PSMB5, HAP1, PREB, SEC63, TUBGCP4, CHTF18, TP53RK, BRCA1, INHBC, PKNOX1, TOP3A, C1QL1, STIP1, WDR83OS, VPS54, PIAS4, HIGD1B, GTPBP2, RUFY2, MFSD11, CNFN,
PLPPR3, AC135178.1, KIF22, TXN2, CERS2, CCNL1, FANCM, UBE2Z, REEP4, PTAR1, SGF29, DDX39B, IFITM3, USP16, OS9, SPEN, RASD1, CDC50A, ZMAT5, ZNFX1, NDUFAF2, OXLD1, PSMA7, RPN2, MBNL1,
COIL, PRORP, OGA, PISD, TTI2, AARSD1, BRIP1, RP11-257K9.8, WASHC5, ATP2B1, CFL1, SLC31A1, PSMA4, NPIPA1, SRSF11, CELSR1, CHERP, CHRAC1, ASB16, MTIF3, SMIM24, RP11-1012A1.4, REST, FASTKD4, CIAO1,
MRPS31, TAX1BP3, SHD, SEH1L, PSTK, RSPH9, L34079.2, AC137932.1, GOSR2, HMGXB4, HRH3, PPWD1, RTRAF, NDUFB11, NOP10, POLR3E, SPRING1, KIF18A, MAK16, SRXN1, OR6C65, AK4, GALK1, PCMT1, POLR2J,
MLX, RAB10, PHAX, POLE3, PRR12, MYO19, LRR1, MIR1-1HG, ACTB, ADSS2, CRABP2, UROD, USP9X, LY6D, TADA3, COPS4, PDPR, RIF1, PLK5, EIF4B, LLGL1, OPA1, PSMB2, CCN4, METAP2,
ALKBH5, COL20A1, ISCA2, PFDN4, CDC45, H2AC16, H2BC14, EIF3A, ATP6V1F, SNRNP200, MSTO1, PMEPA1, VARS2, SCGB1C1, FMC1-LUC7L2, AC104794.4, CAMLG, MAPK14, RAE1, TELO2, TRAV13-2, RSAD1, CFAP298, COXFA4L2, ACBD4,
DYNLRB1, KRT73, EZH1, PRMT2, NEK2, MAP2K2, PRRG2, DOCK4, POLR3A, RCOR1, DDX19A, RFK, ATL2, NKAIN4, SLIRP-OT1, SPACDR, PDK2, LAMTOR3, NDOR1, PRMT7, ACAP3, AC040977.1, ATP5MC1, CACNA1C, FLT3LG,
GABBR1, MCM5, NUP214, ARFRP1, ANAPC11, CIAO3, OR2AE1, TMEM126A, SANBR, NDUFAF6, LINC01711, PDE6G, HAT1, PRPF8, SRRM2, ARIH1, EMC6, HDGFL2, EIF4E1B, LIPT2, MRPS12, LMTK1, RRAGA, SYT11, SS18L1,
TOR4A, PHF6, BCDIN3D, METTL21A, MBD3L3, AC144568.2, PRELID3B, RRM1, SMC2, INO80D, LSG1, ZCCHC9, S100A16, PSMG4, CENPP, TGIF2-RAB5IF, AIF1, GPC1, AURKA, XRCC5, TMEM11, NRBP1, RSL24D1, MRPL27, ACER3,
TSEN34, SAT2, EXOSC6, EIF5AL1, PPP1R35, MTERF3, CTD-2021H9.3, MCM6, SON, EIF3H, DCAF5, EHMT2, PARD6A, VPS18, CDCA2, WI2-3308P17.2, H1-1, KCNQ2, TIMP2, CLDN6, TOX4, THRAP3, RNF168, GATC, RASA4B,
UBE2Q2P16, AP000304.12, AL445665.1, LMNA, PSMC6, RPL7A, RPL11, SHMT2, TNFRSF1A, ZNF26, COPB2, TSFM, ABCA7, ECD, MRGBP, EMC3, HMCES, ARHGAP9, GPR61, TRAPPC5, KIF4B, GCGR, GTF2E2, SFSWAP, RBM19,
ERLEC1, FBXW7, APOM, NDRG3, WNK1, DDI2, TRIM47, LETM2, COX6A1P2, MYDGF, AC061992.1, AP000688.1, HIRA, UMPS, POMT1, POMZP3, ANKRD39, RBM38, RBP5, UBE2J2, AL590822.2, DRC3, FOXM1, FNTA, GJB5,
GP1BA, KIFC1, OMP, RAC3, FABP6, CCL1, SPRR1A, RAB7A, WASL, AKAP8, EXOSC8, MGA, ORC6, IGKV6-21, PPDPF, SLC25A22, MAPK15, OR7G3, OPRL1, LRPPRC, COG6, NUP37, FSD1, LRFN3, FAM186B,
ATP6V1C2, KRTAP5-11, RP11-834C11.12, KRT86, PPP1R12A, REV3L, TNFRSF6B, TBKBP1, SIGMAR1, MAN1B1, COTL1, TMEM230, GFM2, DTX2, HNRNPA3, CKMT2, FDPS, HNRNPU, KRAS, TAF2, MRPL33, BRD1, ZBTB11, ITFG2, CCDC167,
H3-7, AC012485.1, GART, LCN2, MTF1, PTPN12, CLCF1, PDSS1, TMED9, CEP85, HROB, MCEE, SLC25A51, HSPB9, OARD1, HNRNPH3, ITGB5, NFKBIE, PYCR1, DLGAP5, SLC35E2A, CEP250, KLHDC10, RUSC1, WDR91,
PTRH2, MIER2, BORA, TBC1D20, CHAD, FNTB, NOP14, EIF3G, POLR1C, CTCF, VPS53, EIF1AD, SYS1, MBD6, CLTC, DNM1, GH1, NDUFA10, SH2D2A, HOMER3, DMTF1, COG5, PRDM7, MOB4, CNOT7,
TEX10, DDX27, TSR1, RAB25, CCDC51, TGS1, LYLDT1, MED11, HNRNPA2B1, SCARF1, MCM3AP, NFAT5, TBC1D9B, UTP25, DESI1, SDHAF2, CIAPIN1, TRABD2A, TSNARE1, RPL36A-HNRNPH2, BMP6, FUT8, MT1B, TRIP13, WDR4,
DOLK, EIF3K, ERCC6L, MRE11, AC012313.1, ACO2, FBXW11, ARID4B, PRPF40A, NAA35, KRI1, TSR2, OR2M3, ARSA, ATIC, PSMC5, RBM10, H2BC11, FXR2, AMBRA1, PNO1, DDX24, DOLPP1, POLR1B, RP11-863K10.7,
CDH15, OGDH, KDM5A, SPRR2B, DEPDC5, SUGP2, ZNF658, ZNF544, TRAJ11, ATRAID, CHMP6, EHMT1, OR2C3, NDEL1, MCM8, PRAMEF26, FAM27E2, DAD1, ILK, UBE2D2, ARL6IP1, EPC2, PHPT1, PBXIP1, ARHGAP11B,
MEX3A, ODAD1, TAF8, AC024592.12, DDX1, FCGR2B, CCL5, CKAP5, IGKV1OR2-108, RBM28, CCAR2, TAC4, DDX51, RP11-295P9.3, RP11-762I7.5, SEM1, CCNH, COX8A, CTTN, HMG20B, NCOA2, SNF8, OR2B2, EPPK1, TVP23C,
CCIN, SEC62, CDC16, RNF8, SPAG9, ESPL1, DCTN6, HBP1, IL17C, THNSL2, INTS4, CNBD2, ZDHHC22, PIMREG, TEPSIN, RP11-93B14.6, CALM3, CAPNS1, IL9R, MPZ, PSMB1, TWF1, RPL31, BRPF1, SLC7A6,
NUP155, EIF5B, PPIH, TUBGCP2, RABL2A, RMND5B, MRPS9, TMEM60, OR10AD1, SREK1, IGLON5, SCP2D1-AS1, H3C15, PLEKHD1, EFL1, LPAR4, MSH2, MED22, SLC16A7, IGF2BP1, POLQ, DSTN, RNF138, TRIM33, FXYD7,
VPS35, HS1BP3, CHCHD5, CTF1, HUS1, PSMD7, HSP90B1, EIF2AK3, PTDSS1, MORF4L1, CNNM4, WDR74, EXOC4, MICOS13, NADK2, TRIM65, RNF224, ZNF605, NRDC, ATP5PF, BNIP1, RBBP4, VARS1, XRCC2, FKBP11,
ISYNA1, UCKL1, MMS19, B3GNT4, TPGS1, IMP4, FDX2, MIB2, LKAAEAR1, ZNF561-AS1, BUB1, ETV4, NASP, NDUFA6, SF3B4, CNPY2, BTN3A2, SLC4A1AP, NELFB, UCHL5, DUSP22, SLC35A4, TUBGCP5, DNAJC21, CTD-3222D19.2,
EFNA2, PDIA3, HSPA4, MAD2L1BP, OTUD6B, GDPD3, NCOA7, PPIAL4D, CANX, DHODH, EIF5, HMGB1, XPNPEP1, OGT, B3GALT4, BUB3, SLC25A44, BZW1, HS3ST3A1, WASF2, CLASRP, DTL, SLC52A1, ZDHHC7, PRR11,
RNF114, KAT8, UBALD1, CRTC2, LINC02912, ATP5PB, CARS1, SRSF2, PTP4A1, PPIE, ASCC3, MAPRE3, CNOT1, IGKV1D-13, SLTM, ZBTB45, RAB3IP, FADS6, CCNC, CCNF, DYNC1LI2, GNB3, PDCL, PLXNA1, UBE2G1,
KIF20A, ZNF324, MMACHC, ELP4, COA7, CIMAP1A, ZNF653, CCL4L1, C2orf68, UFSP1, TGFBR3L, FMNL1, HINT1, PRL, RYR1, TAF5, BCAR1, BTN2A2, CCT8, LSM6, GPN1, UTP6, LRRC4, KLC2, ANKRD13D,
GOLGA8S, AL353608.1, MTIF2, PNN, TAGLN2, MED6, RASA4, PIK3R5, CHD5, ATP6V1H, THAP1, SCNM1, WDR59, TM2D2, UTP15, LSM10, CHMP7, MORN5, AQP6, DDR1, EEF1A2, LASP1, NFE2, RRM2, IST1,
KEAP1, RBM8A, CCT2, CNOT10, PLEKHH3, PITPNM3, MRPL54, SPACA4, SPDYE1, RAB37, AC127496.1, KAT14, H3C12, NIPSNAP1, EDC4, FBXL6, ASF1B, EXOC2, WDR77, ACY3, CHAMP1, GOLGA6L4, POTEF, CFAP52, CALR,
CD63, DRC4, BECN1, SUPT7L, SNUPN, UQCRQ, RPAIN, RTN4IP1, LAMTOR4, CDRT15P3, ZBED8, P2RY2, SNRNP70, AURKB, VPS9D1, GLRX3, UFL1, IFFO1, TIMM22, DDX41, SOX18, HEATR3, UBA6, C6orf47, FITM2,
TICAM1, AANAT, CD68, PPP2R1A, SLC16A1, H2AC14, BET1, KHDRBS3, POLR1A, SENP3, RND1, TFPT, KCTD14, KRTAP4-12, HSCB, AGBL3, TVP23C-CDRT4, STPG3, HK1, POLR2C, PTPRCAP, SMARCB1, SOD2, FGF21, IGHV3-73,
MBTPS2, KLHL11, EEFSEC, AFG2B, TMEM229B, AP000867.1, LINS1, CLPS, PFDN2, POLR2B, RPP38, PMVK, AATF, KCNIP2, SS18L2, FBXL18, LAS1L, CHURC1, TPRG1L, HAPLN3, CCDC42, CEP120, TEKTIP1, AC083862.1, FBXO42,
NSFL1C, DOCK6, IPPK, INO80B, HES7, FIMP1, OC90, PET117, SPDYE2B, ATP23, CSTB, MYO9A, RHEB, STAT2, TTF1, NTN1, PRPF40B, RAD21, ARID4A, TGIF1, UBA52, DUSP11, PDLIM7, SNRNP40, SACM1L,
CABIN1, DHRS7B, TENT4B, SAMD1, WDR89, ARL6IP6, ANKRD23, ONECUT3, HSF2, KCNJ9, QARS1, SRP19, TALDO1, TBXA2R, SLC39A7, MYBBP1A, SLC22A7, ATXN10, SPCS1, RTF2, TRAPPC1, XTBD1, POLR1F, LHFPL7, HIVEP1,
IDH3B, MEF2C, PPP1R2, FADD, DDX39A, WARS2, WBP4, SCFD1, SHLD2, PRPF39, WDR25, RHNO1, C3, CDC25B, CDC27, CSTF3, MMP17, POLD1, PRKAR1A, SGK1, ABI3, H2AJ, THAP11, THAP8, LY6S-AS1,
ALDH3B1, ATP6V1E1, CSNK1D, SGCA, CDC7, ULK2, GNE, NCKAP1, PRPF6, UBE2T, NT5C, POLR1H, STOML2, ODR4, ZNF446, SLC38A1, OR10P1, DCP1B, LCE3C, LINC01118, ACOX1, LAMA5, H4C6, NAPA, SUCLA2,
MTHFD1L, GPR84, PLEKHJ1, YY1AP1, L2HGDH, ZFP91, TMEM210, RP11-81K2.1, AL354898.1, RP11-542C16.2, ARHGAP1, KMT2D, PRP4K, SEC16A, NOP56, YME1L1, U2AF2, DNAAF9, C2CD3, NCAPH2, BCAS4, RHBG, RNPEPL1, MRPS35, MRPS24,
MTG1, SYNE4, FAM133B, C17orf58, TEX36, TEC, CTB-102L5.4, DKFZP761J1410, CTD-3138B18.4, DNMT3A, ERCC1, FANCB, KCNJ14, KPNA4, MPP3, DRG1, RBBP5, MKKS, SOAT2, SPAG7, NLE1, TMEM38A, CABLES2, EXOC8, TUBB8P7,
MRM2, FNDC11, CCND2, MTX1, MYO1A, PAX5, PDE4A, POLR2I, RFC3, VHL, GTF3C4, DNPH1, PDS5B, NCOA6, DHX29, MTRF1L, ASRGL1, WNT5B, SLC61A1, KNSTRN, GOLGA8R, AC002472.1, NFYC, PSMD2, RAD1,
H2BC13, ADAMTS4, AP3M2, OSGIN1, CRNKL1, JKAMP, MOV10L1, MRPS22, UBE2O, ADAMTS20, LMNB2, RELT, HDDC3, C1QTNF9B, OBSCN-AS1, BCS1L, HCCS, MYH10, ZFPL1, ZNF213, MORF4L2, USP34, MRPL19, ARPC3, CCT4,
COPS6, MEMO1, TUBE1, PPME1, PAF1, GPATCH1, SLC52A2, RNASEH2B, ABHD17A, COG3, P4HA3, B4GALNT4, SYCN, MICOS10-NBL1, RACK1, RP11-553A10.1, A1BG, GH2, RPL23A, EIF2S2, KIAA0586, FASTK, LSM5, COMMD2, CMPK1,
ACRBP, USP38, OSBPL7, ABHD16B, LYSMD1, H3-5, DHX15, RFC5, SNAPC2, H3C10, DRAP1, HCST, SACS, IGLV8-61, ATP6V0A4, ENY2, CRELD2, ADIPOR2, ELMOD3, NUDT16L1, TMEM167A, ZNF549, SH2D6, CIMIP2A, TMEM151B,
CTB-58E17.5, SPAG8, IL36B, TPRKB, SIRT6, CENPU, FAHD1, TTC5, CLK2, PDZK1, UBE2I, ZMYM2, CSDE1, SMC1A, CTDP1, BABAM2, SCAF8, CELA3B, LETMD1, EIF5A, KRT6B, RPL3, TAF6, ADRM1, ZKSCAN5,
DARS2, RFWD3, CEP55, PBK, COQ9, PDP2, GCC1, ZCCHC7, KISS1R, ZNF670, SASS6, FAM209A, POM121C, CATIP, WAPL, IARS1, MCM4, PARN, RFC1, SUV39H1, ZRSR2, ZNF235, TECR, FAM107A, R3HDM2,
ANAPC15, COA3, VPS28, ZNF839, LGALS14, SRR, RILP, OSBPL9, RP11-527L4.2, AC142381.1, RP11-599B13.6, AC139426.2, BIRC2, EGLN1, NLGN2, CIP2A, ALG8, SLC35E1, CERS5, VMAC, TBC1D3B, SMKR1, CDC6, FANCC, FUT2,
MAT2A, OXA1L, WNT10B, SLC13A2, MFN2, NXF1, PTGES3, VPS29, ANKRD16, CAND1, RPRD1B, TMEM209, CGB7, SMIM29, BOD1L1, AC174470.1, CR769776.1, AC006538.4, CSTF1, EIF6, PMM1, SLC5A6, HS6ST1, CEPT1, COPS8,
KCNH3, PPP6R3, CNOT11, SLC17A7, NSUN3, VWA1, FLAD1, TMEM170A, MYADML2, SLC25A41, ZNF625-ZNF20, BNIP3, BST2, KLF6, GCDH, VPS26A, KIAA0513, SMC4, CLSTN1, COQ6, BOLA1, TRAPPC4, CYCS, MARCHF5, HSPBAP1,
LOXL3, OPN5, GAST, NDUFS3, SLC10A1, TBCD, BAP1, DYRK2, EFR3A, BRI3, TMBIM4, RMND1, INTS10, HJURP, INTS8, FIP1L1, TIPRL, PIDD1, BORCS8-MEF2B, GFPT1, HMGCS2, KCNC3, LOXL1, RPL5, RPS6KB2,
SRSF4, SFTPB, SPRR2G, API5, ATP5MJ, COX17, TRPM5, SPCS3, HEATR6, LENG1, IGFLR1, JAM3, CDCA7, ZNF394, TMEM259, ARRDC1, ARMC6, DCDC2B, RDM1, TBC1D28, MXRA7, GOLGA6L6, RP11-111M22.2, AC004466.1, BUB1B,
ZBTB48, STAG3, MTHFD2, NCAPH, IRAK4, MRS2, RPTOR, ANO8, CCDC110, TMEM145, HRCT1, TBC1D3, FRG2C, RP11-723O4.6, CHRNB1, EIF2B1, ENO2, GRIN2D, DNAJA1, RAD51, RAD51C, TOP1, ZNF282, SUPT3H, GALR2,
GRHPR, TESPA1, EIF1, CIAO2B, CHCHD3, C17orf75, CREB3L3, SHANK3, IGSF8, MIR3654, APOD, VPS51, CSH2, GPR20, GTF2A2, KARS1, TM4SF1, MAP6, PGAM1, TESK1, USP8, TACC3, TRIM38, CCT6B, TXNL4A,
RRP1B, PPRC1, SMG6, ANP32D, ANKHD1, NUP107, OSTC, PRSS27, KRTAP4-5, GFM1, LRRC46, CATSPER1, MMS22L, LGALS9B, IGFBPL1, ANHX, CHRNA3, AP1S1, LAIR2, MAFG, MT1M, PEX6, VCP, RECK, RNGTT,
NCAPD3, ZNF287, SCRT1, ATRIP, CCDC24, KRT28, VWA3B, CCDC57, LINC02915, NPIPB6, KHDC1L, C1D, DDX42, ZNF44, PRR13, RAB17, FCRL4, L3MBTL2, GJD3, PRRT4, LGALS9C, CYP4F31P, AZGP1, GNRH2, GYS1,
PXN, U2AF1, COQ7, TUBB4A, APEX1, GALNT1, UQCRFS1, H2AC15, SYNRG, CUL9, ANGEL1, DNAJC2, IGKV2D-28, UGT1A9, ATF7IP, KIAA1191, PRDM15, RNF25, GEMIN7, ALG9, SESN2, ZFC3H1, KDM1B, KCTD20, BCL6B,
NEDD8-MDP1, AC135983.2, IGF1R, MDK, PSMA1, SCNN1D, H4C8, TRIM24, RUNDC3A, MKRN2, CCDC106, BRIX1, LMBR1L, SLC50A1, ZNF335, SNRNP25, TAS1R2, LCN8, RBM33, ZNF789, TUBB8, AMIGO2, FAM209B, OR11L1, ADGRE5,
AC008964.1, EIF4EBP2, HSPA8, PRKCZ, TADA2A, GTF3C5, STK25, CILK1, ORMDL2, DGCR8, GCSAM, ALG11, H3C13, CPTP, KNL1, BLMH, HAGH, PLGLB2, PTK2, SLC34A1, ANXA9, SGSM2, DCAF7, CEP152, MLC1,
COMMD10, INO80, RAB20, ACTR6, DOK3, ZC3H8, NFATC2IP, NAA30, PUSL1, SBSN, FLG2, CBY3, AC011500.1, ATP6V0B, CHRNA5, DSP, E2F3, CNOT3, SLC11A2, OR3A2, PAFAH1B1, PLOD1, MAPK6, SH3GL1, DYSF,
H3C8, BAG4, NDRG1, EML4, OLA1, FNDC8, VAC14, COLGALT1, DNAH2, ZBTB7C, CATSPERD, DPPA3, RP11-683L23.1, E2F2, HNRNPK, ISG20, PEX12, PPP1CA, SCN1B, SRP9, TK1, MTSS1, MIR9-1HG, SNX5, IGHV3OR16-10,
KCMF1, CWC22, PLEKHA2, MIS12, TAPT1, GOLGA6A, SMIM5, AC010547.9, RP11-458D21.5, EFNA4, PSMD1, RPL10, PEX11B, PDE4DIP, PRMT3, CFDP1, SPIN1, KHNYN, SLC39A4, TGIF2, ULBP3, GSDMD, DPH7, DEFB112, PRAMEF5,
DNMT1, EPCAM, MAP1B, MYO7A, RPL12, SBF1, SLC22A5, USF1, ZFAND5, GEMIN2, EIF3J, DDAH2, OPLAH, RMND5A, NABP1, AAGAB, ATP6AP1L, PRICKLE1, CYP4Z1, SLC39A11, CYP27C1, SBK1, SCIMP, NPIPB15, TMEM229A,
C1QTNF12, CATSPERZ, SF3B6, AC102948.2, NAPRT, NR0B1, GNRHR, PLXNC1, A3GALT2, PSIP1, ATXN7L3
